# BRD-K16541732_-666_PC3_6.0_h_10.0_um

Organism: Homo sapiens
Source: Harmonizome dataset LINCS L1000 CMAP Signatures of Differentially Expressed Genes for Small Molecules
Set type: small molecule perturbation
Association: gene-small molecule associations by differential expression of gene following small molecule perturbation
Measurement: gene expression by L1000 assay

Increased expression (19):
- MMP2 (matrix metallopeptidase 2)
- ASNS (asparagine synthetase (glutamine-hydrolyzing))
- TRIB3 (tribbles pseudokinase 3)
- AKR1B10 (aldo-keto reductase family 1 member B10)
- PTX3 (pentraxin 3)
- STC2 (stanniocalcin 2)
- PTGS2 (prostaglandin-endoperoxide synthase 2)
- TPBG (trophoblast glycoprotein)
- AMIGO2 (adhesion molecule with Ig like domain 2)
- MDK (midkine)
- BEX1 (brain expressed X-linked 1)
- CA2 (carbonic anhydrase 2)
- MFAP2 (microfibril associated protein 2)
- CCN2 (cellular communication network factor 2)
- RGS2 (regulator of G protein signaling 2)
- DDIT4 (DNA damage inducible transcript 4)
- IL1R2 (interleukin 1 receptor type 2)
- SLC7A11 (solute carrier family 7 member 11)
- RGS1 (regulator of G protein signaling 1)

Decreased expression (12):
SORD, CLDN1, TBC1D4, C1orf115, IL6ST, RAD23B, EFEMP1, CCND2, SFN, PCP4, AQP3, CEACAM6
